LJP005 HA1E 24H-dasatinib-0.37
Homo sapiens, Enrichr library LINCS L1000 Chem Pert

Set type: genes differentially expressed after treatment with a drug or compound
Resource: https://clue.io/

Up-regulated or higher (51):
- AKR1C3 (aldo-keto reductase family 1 member C3)
- APLP1 (amyloid beta precursor like protein 1)
- ASS1 (argininosuccinate synthase 1)
- BEX3 (brain expressed X-linked 3)
- CA11 (carbonic anhydrase 11 (inactive))
- CAMK2N1 (calcium/calmodulin dependent protein kinase II inhibitor 1)
- CD44 (CD44 molecule (IN blood group))
- CDKN1A (cyclin dependent kinase inhibitor 1A)
- CEBPD (CCAAT enhancer binding protein delta)
- CTSK (cathepsin K)
- DDIT4 (DNA damage inducible transcript 4)
- ECH1 (enoyl-CoA hydratase 1)
- ETV1 (ETS variant transcription factor 1)
- ETV5 (ETS variant transcription factor 5)
- FANCL (FA complementation group L)
- FBLN1 (fibulin 1)
- FCGBP (Fc gamma binding protein)
- GNB5 (G protein subunit beta 5)
- GOLGA8H (golgin A8 family member H)
- GRN (granulin precursor)
- HMGB3 (high mobility group box 3)
- HPGD (15-hydroxyprostaglandin dehydrogenase)
- ID2 (inhibitor of DNA binding 2)
- IFI16 (interferon gamma inducible protein 16)
- IFI44 (interferon induced protein 44)
- IFI44L (interferon induced protein 44 like)
- IFI6 (interferon alpha inducible protein 6)
- IFIT1 (interferon induced protein with tetratricopeptide repeats 1)
- IFIT3 (interferon induced protein with tetratricopeptide repeats 3)
- IFITM1 (interferon induced transmembrane protein 1)
- IFITM3 (interferon induced transmembrane protein 3)
- LGALS3BP (galectin 3 binding protein)
- LIMCH1 (LIM and calponin homology domains 1)
- LY6E (lymphocyte antigen 6 family member E)
- MATN2 (matrilin 2)
- NBEA (neurobeachin)
- P4HTM (prolyl 4-hydroxylase, transmembrane)
- PAMR1 (peptidase domain containing associated with muscle regeneration 1)
- PLEKHA5 (pleckstrin homology domain containing A5)
- PLPP2 (phospholipid phosphatase 2)
- PNMA2 (PNMA family member 2)
- PRKAR2B (protein kinase cAMP-dependent type II regulatory subunit beta)
- PRUNE2 (prune homolog 2 with BCH domain)
- PSMB8 (proteasome 20S subunit beta 8)
- PTN (pleiotrophin)
- RGS2 (regulator of G protein signaling 2)
- TEX10 (testis expressed 10)
- TMSB15A (thymosin beta 15A)
- TMT1A (thiol methyltransferase 1A)
- TRIM14 (tripartite motif containing 14)
- TRIM22 (tripartite motif containing 22)

Down-regulated or lower (72):
ALDOA, AMFR, AREG, AZGP1, BIRC3, BZW2, CCL2, CCR7, CD38, CDV3, CEACAM6, CFLAR, CHSY1, CLIC3, CTSZ, CYP1B1, CYP51A1, DDX21, DHCR7, DLX2, EAF2, EDN1, EGF, GADD45A, GADD45B,
GLUL, GPRC5A, HMGCR, HMGCS1, IDI1, IGFBP3, IL32, IL6ST, INHBA, INSIG1, JCHAIN, JUN, KRT14, LDLR, LMCD1, MARCKS, MGLL, MOK, MSMB, MSMO1, MT1M, NGRN, PALLD, PDGFA, PEA15,
PLOD2, PMEPA1, PRSS23, RAB32, RCAN1, RELN, RSU1, SC5D, SCD, SERPINB2, SERPINE1, SLC19A2, SLC5A6, SQLE, STK10, STK17A, TACSTD2, TAGLN2, TM4SF1, TUBB2A, TUBB3, UAP1
